Organism: Homo sapiens
Source: Harmonizome dataset LINCS L1000 CMAP CRISPR Knockout Consensus Signatures
Set type: gene perturbation
Association: gene-gene associations by differential expression of gene A following perturbation of gene B
Measurement: gene expression by L1000 assay

Increased expression (249):
DNAJA3 TMEM158 FIS1 HPGD TFF3 GRIA2 MAP7 HOPX GJA1 CPA3 RNASE1 CD320 SUB1 AKR1B1 PPA2 SOX11 EIF1AY TPSAB1 SH3BGRL GSAP GNG10 CHI3L1 KDM5D EPHA4 PBX1
GPX1 ELOVL5 WASHC4 FAM3C APOC1 ATP6V1D PHACTR2 RPS4Y1 LRIG1 MYBPC1 KIF20A SLC16A1 FASN MLPH JCHAIN TNFSF10 AKAP7 LGR5 AQP4 TCF4 LUM AMACR CTSH UQCR11 COX7B
ECI2 TNC RPS5 FKBP11 RAB38 HSD17B6 ABCC4 PSIP1 RAPSN COPS7A SRP9 DUT KCNN2 BTBD2 SRC TFF1 PCLAF MSMB SLC1A3 CLCN3 TRMT2B MTCL1 TIMM22 POLE2 TIMM17A
TLK2 UQCRQ BCHE NDUFB6 ELP1 SERPINF1 CCNA2 GINS1 CKS2 CNTNAP2 ATP5MF NDUFA3 PAGE4 NCAPD3 COL4A5 CXCL13 GOLPH3L AMD1 HDHD5 HNMT ADAMDEC1 P4HB BASP1 TGM2 SPOCK1
MED22 DUSP2 EFNB2 ISCA1 UBE2M MAD2L1 CITED1 UBE2N BMP4 TCEAL9 NEFH SPARCL1 RHOA SLC26A2 CST7 TSPAN6 MCM6 GFAP PLAGL1 SLC25A11 PLOD2 NOC3L ACTB TIPRL TMEM14B
PEX7 HMG20B EXTL2 PAM16 CYB5A SLC15A2 RXRA NDUFA7 TXLNA RLIG1 CXCL11 NTS CXCL10 PMP22 RBX1 IDO1 LST1 DMPK HERPUD1 ENPP4 CENPU SCD5 TOP2A RNPS1 GPC4
HS3ST1 NPY OLFM1 COXFA4 PMF1 HINT1 SIAH2 SUCLG2 EZH2 SNRPD2 GRHL2 USP7 GALNT1 ABHD17A LSM4 NIPSNAP2 PGC CALML5 KLK2 EREG DPM3 GUSBP3 SLC27A5 BEX3 SPINK2
PKIG CYP2B6 SIDT1 CD48 GALNT7 ZNF518A TFEC RPL36 TMPO IRS2 PRC1 COPS4 PPP3CB PCP4 UTP20 RANBP1 MPHOSPH8 KLK3 RALGPS2 SLC39A6 LMNB2 SRGN RSL24D1 MEOX2 GLCE
PRPS1 NDFIP1 NDUFAB1 CIT ZNF274 ELP5 NNT NNMT SNX5 NPC1 HOXB13 P2RY14 NEIL3 COMMD10 PSMD3 PTPRD PRMT1 SEC24A KRCC1 GAL C1QTNF3 GTF2A2 RAD23B SLC26A3 FCER2
MREG MS4A3 BRIX1 TRAPPC13 NEK7 NXT2 GET3 AP5M1 HSPA14 PTPRZ1 PMP2 NETO2 TXNDC9 TMX1 ME1 HSDL2 MEX3D SORD ENO2 MRTFB SRSF1 EMP3 FXYD6 ASF1A

Decreased expression (248):
SSBP2 MAGEA3 AKR1C2 HSPA1A KRT19 SFRP1 TM4SF1 TFPI2 G0S2 STC1 LCN2 IL1R1 QPRT MAGEA12 AKR1C1 DEFB1 NUDT9 CRISP3 ATF3 SLPI MT1X VNN1 ADD3 SGCE ASS1
KYNU CDKN1A LRRFIP1 HS2ST1 TMT1A BGN CX3CL1 MT1HL1 PROM1 DKK1 MAL MT2A MGP LAMB3 MT1F CXCL8 MT1H PLLP AQP3 MGLL CXCL12 ROBO1 CLTB PTGS2 KLF6
MT1G TGFA CCL20 TPBG CCN2 PFKFB3 MMD KRT14 SERPINA5 MX1 SORL1 RCAN1 MAGEA1 HSPB1 PLXNB2 IL6ST MRPL18 TNIP1 DHRS2 LAMA2 SULT1A1 F2RL1 HSPA6 OSBPL9 COL14A1
SDC4 F3 S100P RRAGD AFP ZYX CP S100A11 UPP1 AEBP1 CAST TMBIM1 SERPINA1 POLR2D FLRT3 PDZK1IP1 ACAT2 CRYAB CHST15 HOXC6 CLDN10 UCP2 TP53I3 INHBA GSTM3
HMOX1 ANXA1 IGF1R TRIM29 RAP1GAP2 INAVA ELF3 PEG3 MAP4K4 GNG5 EPCAM GPC3 BIRC3 KRT18 MVP NDRG1 TCP1 RBMS1 HSPH1 IFI44 LAMC2 NT5E SERPINE1 SPINT1 DAXX
BLNK GOT1 WIPI1 ID3 ASAP2 TUBA4A TUBB2B AREG ADAMTS1 RRAD CRABP2 FOSB DLK1 KLF7 ATP6V0B PELI1 ALB CASP4 SULT1A2 ANPEP KRT15 FOLR1 FGG NPR1 SLC20A1
GARS1 EIF5B CPT1A AKR1B10 ZNF423 BID KRT5 ITM2C XIC MDK THBS2 ETFB LIMK2 EFNA1 SLCO3A1 HACD2 CTSC JMJD6 MMP7 CSRP1 TNFAIP3 PIK3CD BCAR3 ALDH1A3 CDH1
MICB PRR13 GBP2 TFRC GABRP VNN2 ADGRG2 ERAP2 CPE RIPK2 FKBP5 VTCN1 TCIRG1 TSPAN4 ZNF165 KIF2C H2AC6 INSR C7 LPIN1 PABPC4 ALDH3B1 KRT17 BMP2 CRISPLD2
OSBPL2 ALDOA GAREM1 THBS4 FEZ1 DUSP9 ACD CFI SPATA2L HIVEP2 MFSD1 GPX7 KRT23 GMDS SQSTM1 MT1E HOMER1 ARHGEF40 SP100 CNN1 TIMP2 SLC18A1 COL6A3 TFPI PCOLCE
TRPS1 MRC2 HDAC9 ANK2 CFD NADSYN1 CSRP2 RNASET2 ASPH PABPC3 ACTA2 EFHD1 ADIRF SLC43A3 IGSF3 ZNF706 SYNM ALDOB AOPEP COL9A3 RIPK4 SYNE3 MAP1LC3B

Gene set: CD68
CD68 molecule. This gene encodes a 110-kD transmembrane glycoprotein that is highly expressed by human monocytes and tissue macrophages. It is a member of the lysosomal/endosomal-associated membrane glycoprotein (LAMP) family. The protein primarily localizes to lysosomes and endosomes with a smaller fraction circulating to the cell surface. It is a type I integral membrane protein with a heavily glycosylated extracellular domain and binds to tissue- and organ-specific lectins or selectins. The protein is also a member of the scavenger receptor family. Scavenger receptors typically function to clear cellular debris, promote phagocytosis, and mediate the recruitment and activation of macrophages. Alternative splicing results in multiple transcripts encoding different isoforms. [provided by RefSeq, Jul 2008] (NCBI Entrez Gene Database, 968)
Link: https://ncbi.nlm.nih.gov/gene/968
